# Oxymetazoline-0.5 mg/kg in Water-Rat-Heart-5d

Organism: Rattus norvegicus
Source: Enrichr library DrugMatrix
Set type: genes differentially expressed in rat or human cells and tissues after a compound
Resource: https://ntp.niehs.nih.gov/drugmatrix/

Up-regulated or higher (275):
Abcc1, Abi1, Abi3bp, Abtb2, Acsl1, Add3, Adipor2, Adora3, Ahdc1, Ak3, Alcam, Anp32a, Aoc3, Apoe, Arhgef12, Asxl1, Atp2b1, Baat, Bach1, Banf1, Bgn, Bmpr1a, Bmpr2, Brd2, Ca3,
Cacna2d1, Camk2g, Camk2n1, Capn15, Casq2, Cavin1, Ccdc86, Ccn3, Ccnd2, Ccng1, Ccnt2, Cd47, Cdc42, Cdc50a, Cdh13, Cdk19, Chst10, Cipc, Cisd2, Clcn1, Cldnd1, Clic2, Clp1, Cnn1, Cnot7,
Cnot8, Col5a1, Copz1, Cpd, Cpne3, Creg1, Csde1, Cul5, Cxxc5, Daam1, Dapk1, Dcn, Ddx24, Ddx6, Desi2, Dlgap4, Dusp2, Dusp7, Dyrk2, Ebf1, Ehd4, Eif3a, Eln, Enpp1, Enpp2,
Eps8, Erg, Etfb, Faap24, Fasn, Fbn1, Fitm2, Flna, Fos, Foxa3, Fyttd1, G0s2, Galnt2, Gapvd1, Gatad2a, Gda, Gga3, Ghdc, Gja1, Gldc, Glod5, Glul, Gnao1, Gpatch8, Gpha2,
Gpr21, Gsta2, Hand1, Hccs, Hectd1, Hip1, Hipk2, Hmga2, Hrg, Hspa5, Icam1, Igfbp3, Igfbp5, Il6st, Inhbe, Inpp4b, Ints13, Irf2bpl, Itga8, Itgb1bp2, Jade1, Kcna2, Kcnk3, Kdm5b, Klf4,
Klf6, Klf7, Klf9, Kmt2e, Kmt5a, Lage3, Lamp2, Ldb3, Lman1, LOC100125365, Loxl2, Lrp6, Maf, Magt1, Map1b, Map3k12, Marcks, Med1, Mef2a, Mgat3, Mgp, Mmp2, Mpp1, Mrpl18, Mrpl43,
Mrpl45, Mrps5, Msi2, Msl2, Mtdh, Mtmr9, Mxd4, Myadml2, Myh11, Mylk3, Myo9b, Nf1, Nfib, Nlgn2, Nnat, Nptxr, Oxr1, P4ha1, Pabir1, Paics, Palm2akap2, Papola, Park7, Pck1, Pcmtd2,
Pde4b, Pdlim5, Pecr, Penk, Pgap2, Plpp3, PMF31, Popdc2, Ppargc1a, Ppp3ca, Ppp4r3a, Prkaa2, Prph, Psma4, Psmd4, Pts, Pum1, Pxmp4, Qki, Rab8b, Rabl6, Rai14, Rarres2, Rassf5, Rbm25l1,
Rbms3, Rbsn, Rcor1, Rgs4, Rgs5, Rhoa, Rnf166, Rpl12, Rpp14, Rrp7a, Rtn4, S100a4, Sars1, Sc5d, Scn4a, Scn7a, Secisbp2l, Serpini2, Sert1, Sertad2, Slc4a4, Slk, Sln, Smad5, Socs2,
Spon1, Sppl2a, Srrm2, Stat3, Stt3b, Stx4, Dst, Synj2, Tacr1, Tagln, Tceal9, Tcf4, Tmed7, Tmed9, Tmem263, Tnf, Tob2, Tor1aip1, Tpm2, Trappc5, Trio, Tsc22d2, Tsc22d4, Tsn, Ttn,
Txlnb, Txnip, Ube2b, Ube2g1, Ube2j2, Ucp1, Usp2, Usp7, Utp3, Vcan, Vezf1, Vim, Vps51, Wbp1l, Wdfy1, Wdr37, Wipf1, Ybx1, Yme1l1, Zbtb7a, Zcchc7, Zdhhc20, Zfhx4, Zfp36l1, Zfp462

Down-regulated or lower (325):
Abcf1, Abra, Acaa2, Acadl, Acadm, Acads, Acadvl, Acat1, Acox1, Acta1, Actn2, Afg3l2, Agl, Auh, Akr1a1, Akr1b1, Alas1, Aldh6a1, Anapc5, Anxa5, Apoo, Araf, Arf4, Arhgap21, Arid2,
Arl8b, Atp1b1, Atp5f1c, Atp5f1d, Atp5mc1, Atp5mc2, Atp5mc3, Atp5mf, Atp5pb, Atp5po, Bag3, Bckdhb, Bola3, Bpnt1, Bri3, Bsg, Btbd1, C1qbp, C20h6orf136, Ca14, Calm2, Calm3, Cav1, Cavin3, Cd74,
Cdv3l1, Cfl1, Chchd3, Chpt1, Churc1, Cisd1, Ckm, Clpx, Clu, Coa5, Col4a1, Cops9, Coq10a, Coq3, Coq7, Cox14, Cox5a, Cox6a2, Cox7a2l, Cox7b, Cox8b, Cpt1b, Cpt2, Crat, Cryab,
Cs, Csrp3, Ctbp1, Cycs, Dab2ip, Decr1, Dennd5a, Dhrs11, Dlat, Dnaja2, Dnpep, Doc2g, Dram2, Dsp, Dusp3, Echs1, Eif4e, Eif5, Esd, Fabp4, Fam162a, Fh, Fhl2, Fitm1, Fmc1,
Fth1, Fundc1, Gnb1, Gpc1, Grpel1, Guk1, Habp4, Hadh, Hadhb, Hcfc1r1, Hhatl, Hk1, Hnrnpk, Hopx, Hprt1, Hrc, Hsbp1, Hspb6, Hspb8, Hspe1, Idh3g, Immt, Iqsec2, Itga7, Ivd,
Jam2, Jup, Kat2b, Kgd4, Kiaa1191, Klhl41, Lamtor1, Ldha, Ldhal1, Ldhb, Lmcd1, Lmod2, LOC120101643, LOC685548, LOC690109, Lrpprc, Lsm5, Ltap1, Ltbp4, Luc7l2, Macrod1, Maf1, Man1c1, Marchf6, Mavs,
Mcee, Mcrip2, Mdh1, Mdh2, Micos10, Mims1, Mlip, Mlycd, Mpc1, Mrfap1, Mrpl17, Mrpl28, Mrpl42, Mrps12, Mrps14, Mrps16, Mrps23, Mrps30, Mrps35, Mrps7, Mrps9, Mtus1, Myadm, Mybpc3, Myh9,
Myl3, Nap1l4, Ndufa10l1, Ndufa3, Ndufa5, Ndufaf8, Ndufb10, Ndufb11, Ndufb5, Ndufb7, Ndufb8, Ndufs2, Ndufs7, Ndufv2, Nek7, Nek9, Nexn, Nme2, Nnt, Nrep, Nudt3, Nudt4, Obscn, Ola1, Oxa1l,
Pacc1, Pacsin2, Pcca, Pcsk6, Pde4dip, Pdk1, Pdlim1, Pgam1, Pgk1, Phb2, Pitpnb, Plcg1, Plec, Plpp7, Pmpca, Pnpla2, Poglut3, Pole4, Ppa1, Ppfibp1, Ppif, Ppp1cb, Ppp1r3c, Ppp2cb, Ppp2r1b,
Prdx1, Prdx2, Prps1, Psma5, Psmb3, Psmb7, Psme1, Ptpn11, Pxmp2, Rab11a, Rack1, Raly, Ramp2, Ran, Rbm39, Rcan2, Retreg1, Rhot1, Rnf10, Rpl10, Rpl23, Rpl29, Rpl6, Rps11, Rps15,
Rps20, Rps3a, Rps6, Rps8, Rrad, Rraga, Rtl8a, Samm50, Schip1, Scp2, Sdcbp, Sdhb, Sdhd, Serf2, Sesn1, Sgcb, Sh3bgr, Shank3, Slain2, Slc12a7, Slc16a1, Slc25a3, Slc38a2, Slc4a1ap, Slc4a3,
Smim7, Smyd2, Snx3, Sod1, Sod2, Sorbs1, Sox18, Sparc, Sparcl1, Sptbn1, Stmn1, Sub1, Suclg1, Tagln2, Tcp11l2, Tgm2, Timm10, Tle5, Tmem126a, Tmem14c, Tmem38a, Tmem50b, Tmem65, Tmem82, Tnfrsf12a,
Tnni3, Tnni3k, Tpd52l1, Tpm1, Tpm4, Tpt1, Trim72, Tsc22d1, Tspan12, Tspan3, Ucp2, Ugp2, Uqcrc2, Uqcrh, Vdac2, Vdac3, Vegfa, Vegfb, Wdr1, Wdr13, Wsb2, Xirp1, Ywhah, Zeb1, Zfp638
